Experiment: ZNF589 SIRNA MDAMB231 HUMAN GSE79586 RNASEQ DOWN
Species: Homo sapiens
Database: ChEA3 benchmark signatures
Content: genes that go down after a single transcription factor is knocked out, knocked down or overexpressed (GEO study)

Genes (278):
CCDC80, SPAG5, CBX1, SMIM13, ATP1A1, HMGB1, HLA-B, KIF2C, MARCKS, HLA-A, MT-CO1, DHFR, DEK, POLR1G, MAT2A, HLA-C, TOMM20, TOP2A, CCND1, NUCB2, TXNIP, APP, CDH11, CRIM1, ENO1,
NCEH1, FSTL1, NUCKS1, MT-ND4, SPTBN1, PPIL1, EEIG2, SOX4, FN1, SRSF6, MCM4, PAICS, FZD7, PRC1, LAMP2, NASP, LAMC1, RPS8, IFI16, PTMA, TPP1, FAM168A, SH3PXD2A, MT-CO3, CNN3,
ENPP1, CYBRD1, CBX3, CPSF7, HNRNPH1, HMGN2, HMGB2, ELK4, COL12A1, FAM3C, HOMER2, HLA-E, TMEM14C, XPO1, H2AZ2, FADS2, PRKDC, KIFC1, SUPT16H, TAOK1, CYP1B1, ZBTB38, TNFSF10, KIF5B, CLDND1,
CFB, YWHAQ, RRM2, SORT1, MACF1, GRN, ADAM8, TNS3, PPP3CA, PCNA, SRP9, GANAB, NEDD9, MKI67, POGLUT3, NUMA1, GDI2, IGFBP7, DYNC1I2, RUNX1, SUMO2, SMC4, LAPTM4A, CLIC4, STMN1,
TMBIM6, TPX2, FLOT1, TUBA1C, SCARB2, PTTG1IP, HEG1, HNRNPK, CUL4B, DNPEP, TPR, TXNRD1, ADD3, CEMIP, LIMCH1, SLC5A3, HP1BP3, KIF20A, ATAD2, TYMS, MMP14, MAGED1, DPYSL2, TMEM123, C3,
RAD21, B4GALT5, HNRNPA1, APLP2, GNAS, CCNB1, TUBB2A, CDC42BPA, EIF1AX, GLO1, SMARCA1, PPME1, B4GALT1, MYH9, CENPF, UACA, PXK, TMED5, EDIL3, OSBPL3, KIF11, VAPA, NONO, PPIP5K2, MOB1A,
ACLY, MTCL2, SNX6, YWHAB, CDK6, MCM3, SERPINB1, PRPS2, TNFRSF21, GPRC5A, PPP1CC, UGCG, CKAP2, PRSS23, TFPI, PDE4DIP, TMEM167A, RTN3, HMGB3, ANXA8, IFIT3, PTPRM, STK38, TIMP1, TIMP2,
CAV1, ARL6IP1, RHOBTB3, S100A4, TGFB2, DUSP6, CDC50A, MT-ATP6, MT-CO2, TIMP3, FAT4, NPC2, ACTN4, MRC2, USP22, YWHAH, ARHGAP5, SEC24C, MYLK, PLAAT4, EIF4EBP2, TGOLN2, ITM2B, RBM3, CKAP5,
ANLN, CD44, OAT, CTSB, GAS6, ERRFI1, SPTAN1, THOC2, LITAF, GBP2, DPYD, BMP4, SEPTIN11, MCM6, TASOR, PTPRG, CREB3L2, CTNNB1, MSH6, IFIT2, RBMX, PRR11, MAVS, HSPA5, ARNT2,
PTK7, NFAT5, MT-ND5, RCN1, ZFAND5, MAP4, MRPS10, TMSB4X, DKK1, CALM2, RBBP4, LY6E, TWSG1, TMPO, TUBA1B, MYL12B, GNB4, EFEMP1, TUBA1A, RASA1, ABCA1, THBS1, ATP13A3, SETD7, NNMT,
TES, MYH10, CTSD, CALU, ERO1A, TMX1, AHNAK, HIF1A, BPNT2, VIM, GNG12, HNRNPA2B1, TGM2, NUSAP1, CHST15, NCAPD2, B2M, TACSTD2, L1CAM, NEK7, OSMR, PTP4A1, CD55, ASPM, MTCH1,
EIF4H, H6PD, PCYOX1
